Organism: Homo sapiens
Source: Enrichr library Kinase Perturbations from GEO
Set type: genes differentially expressed after knockdown, knockout, mutation or overexpression of the named gene
Resource: http://www.ncbi.nlm.nih.gov/geo/

Up-regulated or higher (300):
RMDN3 TBCD APOO GOLGA7 CBX1 PPRC1 PSMB4 GALR2 BCAT1 GABARAPL2 SERPINF1 PPP1CA ARHGAP44 GINS2 PSORS1C2 CYFIP2 BCAP31 IAH1 ANAPC5 ATP5PB RANGRF CRLS1 TVP23B SLC35G1 GUK1
DIPK1A RAD51 G3BP2 TDRP ATP6V0C EIF3J NLRP9 PRAMEF12 KLHL8 GRK5 PHYH ALDH18A1 NDUFS6 EPB41L4A MRPL37 AP4S1 TMEM107 PSAT1 ALDH3A2 CETN2 ATF1 CENPV FKBP2 COQ5 SSR3
PENK USP34 SLC7A1 VDAC3 BAP1 MRPS18C GHITM SAMD9L CAMK2N2 VARS1 JDP2 NARS1 AKR1B1 ZNF622 FAAH MIOS AAR2 CENPH PITPNA PSMA8 CUL1 DDX19A DNMT3A ZDHHC4 DTYMK
NT5DC3 HECW2 KCNK1 BRK1 EI24 TUBB3 ARSA PLEKHB1 POMP TSPYL4 ICE2 DPPA2 ATP5PD OCLN KRR1 RGS10 DARS1 HACD2 SPP1 RRM2 CRTAP PIGL PLA2G10 ATPAF1 DENND10
MTAP TMEM50B MRPS7 DEGS1 RDM1 MTFR1L ANKH RER1 HSPE1 CASP8 FAM8A1 TNFAIP1 DNAJB6 MEST CCDC85A TMX2 IARS1 TRAPPC11 ATP6V0E1 RXYLT1 COIL MYL11 RABL2A POLR2H BIRC5
GSTCD TMEM192 NUPR1 GET4 RABEP1 SLC46A1 SLC23A1 TMEM208 EME1 PRDX3 TSPAN2 KATNB1 ODC1 NDUFAF8 PMPCB SAR1B TCEA3 CAMKMT SPINT2 PEX12 TTC39B PUS10 AARS1 C1orf52 PRADC1
BLMH ZFP42 CRELD2 CS DUT CLGN DEF6 STMN2 MED7 NGDN XTBD1 ID3 NUDCD2 STC2 MED9 WASF1 MRPL48 TMEM45A RGS9BP CHAC1 DCTN2 PRSS16 C3orf38 COPS9 PGD
TYW5 RPL27 CBR3 RBM45 PPP1R7 LRR1 WWC1 ROMO1 RASGRP2 COPS5 YWHAE SLC16A6 CREM SLC3A2 TFDP1 ADRB3 TMX1 SLC7A5 MRPS23 SAT1 SLC35B1 MRPS24 TRIB3 POC5 ASNS
NFATC2 REEP5 ETFB RPS25 ALOX15 UBA2 NID2 PNO1 FUNDC1 HVCN1 HMOX2 DERL2 CCNQ DDX52 CHMP6 MRPL10 CKAP4 TSPAN4 PPP1R14C SUMO1 CTHRC1 SUCLG1 DNAJC16 PPM1G FETUB
GSTP1 CEBPB TPD52L1 BEX4 HNRNPM UGP2 MRFAP1 HINT1 MTHFD2 UBAP2 ZNF416 ATP6V0B ETV4 ARHGAP33 OOEP PIK3R2 CPTP NAP1L1 PFN2 CIAO2B EPHX2 TMEM40 CTH HEATR6 SLC27A2
SRP19 RPN2 RRN3 SYNGR2 MORC1 IPMK SDC4 RPAP2 PIN4 POLR1D UBE3B YWHAZ HAT1 TMEM39A TDG MRPS28 VWA5A NFYC BRD9 NDUFV1 PDCD2L SURF1 SSR2 COX18 SMYD2
KRTCAP2 ORC6 DNAJC15 ACYP2 CWC15 TWIST2 SAP30L DMAC1 FYN ADCK1 PIN1 SEPTIN2 DNAJC7 NDUFA10 NIBAN1 LCMT1 GLTP COPB1 PBDC1 LEPROTL1 IFITM3 MRPL44 TMEM125 PDHB POP4

Down-regulated or lower (300):
GATAD1, FZD5, INO80C, MOGS, DIAPH1, INAFM1, STMN3, TMC7, SRP72, ITPR1, SLC39A11, TMTC4, AKAP11, BBS4, BTD, BAHD1, UBE2Q1, ZNF449, PPME1, PLEKHG2, ZNF3, FBXL6, IFT54, GSTK1, MCEE,
RNF44, PI4K2B, EZH2, OARD1, CIZ1, ZNF595, TPD52, TMEM158, PCNP, FSAF1, RSPO1, LRFN1, MED12, ZSWIM4, MPI, HAGHL, MED20, ELAVL2, RAB2B, STARD4, CECR2, RAB13, SHD, PCED1A, MVB12B,
PARP8, IFT74, BSPRY, PACSIN1, URM1, TAF5, XPR1, ALDH9A1, MUTYH, MINDY4, ZNF606, RBM15B, DYNC2LI1, PEX19, NDFIP1, EYA3, PCGF1, PRRC2B, EEF2K, POLR3GL, ZDHHC12, RAP2A, TRPA1, ATG2B, DBNDD1,
HDAC3, LRIG1, DNA2, KATNA1, PRPS2, RALGDS, JMJD8, RBP1, CTNND2, PIGP, NLN, SPATA13, PIGV, CPAP, TES, ITGA6, SNX19, STX3, ANKRD13B, PNPLA7, SYNJ2BP, KIF22, TMEM186, RRAS2, M1AP,
GSTM3, RABGAP1L, ZNF236, USP3, MMEL1, NMRAL1, APH1B, NDST2, NEXN, DIDO1, ATAT1, DEPDC1B, APPL2, PIAS1, SUGP1, SFXN1, MRPL3, OCIAD1, SNRNP25, SSH3, ARID1A, SLC22A16, TESK2, SUCLG2, HTATSF1,
TEX11, RBPMS, IDUA, COX6B2, LLGL1, RFTN1, SRF, YIPF6, KCND1, SSBP4, SH3BP2, CARD19, C1GALT1, KMT2B, PSKH1, RAB25, NMB, FEZ2, MIPOL1, TSLIG3B, DNM1, RCBTB1, VWA2, TMEM170B, COPE,
KHK, EIF2AK1, PSME1, DPH5, FAM216A, SNX7, SEPHS1, CDA, CCDC117, NFX1, UXS1, ITGBL1, PSMG1, GNL3L, CDADC1, PHF21A, APTX, URI1, SLC20A2, COQ8B, WFS1, EEF1E1, AIF1L, MAST4, SYNDIG1L,
GADD45GIP1, FOCAD, RBM15, FRMD5, NTAQ1, FAM81A, NUAK2, RBPJ, PPM1B, SCLT1, TRIT1, SLC27A1, SMAP1, SERGEF, PITPNB, MARCHF6, KIAA0930, MAGOH, FANCD2, TMEM65, UFSP1, CDK19, POLG, CACHD1, TUT4,
DHPS, DAP3, PEX11A, DGKH, IRAK1, MAEL, URB2, ST6GALNAC4, EFHD1, TRIP10, YPEL1, STX7, PLCD1, PPIL2, SIDT2, RBM12B, H2AX, NOSIP, ATXN2L, PPARD, MAGOHB, NRBP1, UBE2D3, BAHCC1, GMPR2,
PHF20, TM2D3, MYO5A, GGA2, PARN, B4GALT1, SAV1, GGPS1, CAPN3, KDM2B, PDCD4, UTP23, UEVLD, USP45, FBXL14, TCF4, GTF2IRD1, PORCN, RAB4B, EVL, ADD2, PDXP, EXOC2, GNPTG, CLP1,
CMTR2, TBC1D24, RALGPS2, SOX4, CRBN, TMEM50A, PIP4K2A, RPS6KA6, SATB1, HIVEP2, NUB1, INTS2, ZNF746, DONSON, RRAS, KIF20A, PANK2, GABPB1, PCNX1, POGLUT2, CHKB, PHF13, MIS12, C19orf67, APOBEC3B,
ELOVL5, NAV1, MARK1, NT5C3A, WSB2, CNN1, PPP1R2, RCN3, TMEM127, PARP1, DCAF11, BIN3, INIP, CDC37, EFNA2, FBXO3, FMNL2, STARD8, TRO, CCNA2, PSME2, ACY1, CNOT8, SH3GL3, BTBD3

Set: TRIM33_knockdown_304_GSE32903
Study: GSE32903
